CPC012 ASC 24H-wortmannin-10.0
Homo sapiens, Enrichr library LINCS L1000 Chem Pert

Set type: genes differentially expressed after treatment with a drug or compound
Resource: https://clue.io/

Up-regulated or higher (8):
- G6PC2 (glucose-6-phosphatase catalytic subunit 2)
- CD40 (CD40 molecule)
- NPRL3 (NPR3 like, GATOR1 complex subunit)
- ZNF93 (zinc finger protein 93)
- BAIAP2 (BAR/IMD domain containing adaptor protein 2)
- CASP6 (caspase 6)
- ZSCAN12 (zinc finger and SCAN domain containing 12)
- CAP2 (cyclase associated actin cytoskeleton regulatory protein 2)

Down-regulated or lower (28):
ACTG1, AMIGO2, ARRB2, ASF1A, ASRGL1, ATF4, BTBD3, CCDC81, CCHCR1, CCNC, CHD3, CHML, DLEC1, DSP, DYNLL1, ELK4, ESRRA, FBXO9, GADD45B, GRID2, KIT, LSR, NALF2, NOTCH1, NPEPL1,
PPP1R7, RAI14, SMARCA4
